# Mouse hippocampus 4 months vs 14 months GSE48911 aging:382

Organism: Mus musculus
Source: Enrichr library Aging Perturbations from GEO
Set type: genes differentially expressed between older and younger samples
Resource: http://www.ncbi.nlm.nih.gov/geo/

Up-regulated or higher (483):
2900097C17RIK, 3000002C10Rik, A730034C02, Aamp, Abhd12, Abr, Aco2, Actr2, Actr3, Ahcyl1, Aldh6a1, Amd1, Amfr, Ap2m1, Ap2s1, Apbb1, Aplp2, Apod, Arf5, Arhgdia, Arl1, Arl6ip5, Arl8b, Armcx3, Arpc1a,
Arpc3, Arpc4, Astn1, Atl1, Atp1a1, Atp1a3, Atp1b3, Atp5f1a, Atp5f1e, Atp5me, Atp5mf, Atp5mj, Atp5mk, Atp5pb, Atp5pd, Atp5pf, Atp5po, Atp6ap1, Atp6ap2, Atp6v0b, Atp6v0d1, Atp6v1f, Atp9a, B2m, B3GNT1,
Banf1, Bbln, Bex2, Bhlhe22, Blcap, Bmerb1, Bsg, Btf3, Bzw1, C1ql3, C4b, Ca2, Cab39, Cacybp, Cadps, Calm3, Camk2b, Canx, Capza2, Capzb, Ccdc47, Ccdc85b, Cct2, Cct5, Cd81,
Cdc123, Cdc42, Cdh11, Cdh2, Cdipt, Cend1, Cep170b, Cfl1, Chchd10, Chst1, Chtop, Clcn4, Cldn11, Clstn1, Cltc, Cnbp, Cnr1, Coa3, Copg1, Cox8a, Coxfa4, Cpt1c, Cracdl, Crmp1, Crym,
Csde1, Csnk2b, Cspg5, Csrp1, Cstf2t, Cstpp1, Ctbp1, Ctsd, Dazap2, Dbi, Dbn1, Ddx5, Degs1, Dmxl2, Dnaja1, Dnajb9, Dner, Dpysl2, Drap1, Dync1i2, Dync1li1, Dync1li2, Dynlrb1, Dynlt3, Echs1,
Edf1, Eef1b2, Eid1, Eif1, Eif2s3x, Eif3c, Eif4a1, Eif5a, Elob, Emc3, Eno2, Erdr1x, Erh, Fabp5, Fam217b, Fau, Fkbp2, Fkbp3, Foxg1, Ftl1, Ftl2-ps, Gaa, Gabarap, Gabarapl1, Gabra1,
Gabrb3, Gad1, Gas5, Gdi2, Ghitm, Gja1, Gjb6, Glrb, Glud1, Glul, Gm10221, Gm10268, Gm10269, Gm14419, GM19420, GM20253, Gm2223, Gm2710, Gm5526, Gm5643, Gm6402, Gnb2, Gng2, Gng3, Golga7,
Got1, Gpi1, Gpr37, Gpx4, Grina, Gstp1, Gucy1b1, H1f0, H2bc13, H2bc4, H3f3a, H3f5, Hexb, Higd2a, Hint1, Hmgb1, Hmgcs1, Hmgn2-ps1, Hnrnpa3, Hnrnph2, Hnrnpk, Hnrnpu, Hprt1, Hsbp1, Hsp90ab1,
Hsp90b1, Hspa5, Hspd1, Hsph1, Icam5, Id4, Igip, Ik, Iqschfp, Itfg1, Itgb8, Itm2c, Kcnab2, Kcnk1, Kctd12, Klc1, Lamp1, Laptm4a, Ldha, LOC100044627, LOC100048552, Lrp11, Lrrc4b, Lrrc58, Maged1,
Magee1, Mal2, Map1lc3a, Map2, Map7d1, Mat2b, Mfge8, Mgp, Mlc1, Mlf2, Mmd, Mobp, Mpc1, Mrfap1, Mrpl12, Mrps33, Mrps34, Mt1, Mt2, Mt3, Mtch1, Myl6, Naca, Nap1l1, Nap1l5,
Nars1, Ndfip1, Ndrg3, Ndufa2, Ndufa3, Ndufa5, Ndufa6, Ndufa7, Ndufa8, Ndufb10, Ndufb3, Ndufb4c, Ndufb5, Ndufb6, Ndufc1, Ndufc2, Ndufs3, Ndufs5, Ndufv1, Ndufv2, Nedd4, Nedd8, Nefm, Negr1, Nfe2l1,
Nme1, Nmnat2, Nnat, Npm1, Nptx1, Oaz1-ps, Olig1, Pafah1b1, Paip2, Pcbp1, Pcp4, Pcsk1n, Pdap1, Pdha1, Pdia3, Pfdn5, Pfkm, Pfn1, Pgam1, Pgrmc1, Phyhip, Pja2, Pkp4, Plekhb1, Plppr2,
Plppr4, Pltp, Pmm1, Pnkd, Polr2k, Polr2m, Ppp1ca, Ppp1cb, Ppp2r2b, Ppp3cb, Prdx5, Prdx6, Prepl, Prkaca, Prkar1a, Prkar1b, Prpf8, Prxl2b, Psd, Psip1, Psma4, Psmb2, Psmb4, Psmb7, Psmc5,
Ptgds, Ptges3, Ptn, Ptprn, Qdpr, R3hdm2, R3hdm4, Rab11a, Rab18, Rab1b, Rab7, Rabac1, Ramac, Ran, Ranbp1, Reep5, Retreg2, Rfk, Rheb, Rhoa, Rhob, Cck, Rnaset2a, Rnf14, Rnf227,
Rpl12, Rpl14-ps1, Rpl17-ps10, Rpl18, Rpl22, Rpl22l1, Rpl24, Rpl27, Rpl32, Rpl34, Rpl35, Rpl36, Rpl36a, Rpl36al, Rpl7a, Rpl8, Rplp2, Rpn1, Rps12, Rps13, Rps15a, Rps17, Rps21, Rps23, Rps24, Rps25,
Rps7, Rps8, Rps9, Rraga, Rrp1, Rtl8c, S100b, Sap18b, Scamp1, Scd2, Scg2, Scg5, Scoc, Sec61g, Selenok, Selenom, Selenow, Senp3, Septin4, Serinc1, Sez6l2, Sgk1, Sh3bgrl, Skp1, Slc22a17,
Slc25a46, Slc2a1, Slc30a9, Slc4a10, Smap2, Smim15, Smim48, Snrpd2, Snrpe, Snx17, Socs5, Sowaha, Sp3, Spop, Sqstm1, Srp14, Srp54a, Ssr3, Sst, Stmn2, Stmn3, Strn4, Sult4a1, Sumo1, Swi5,
Syp, Syt4, Tanc1, Tcp1, Timm13, Timm8b, Timp2, Tkt, Tle5, Tmbim6, Tmed2, Tmem147, Tmsb10, Tmx2, Tomm20, Tomm6, Tpi1, Tppp, Trf, Trim32, Tsc22d1, Tspan13, Tspyl1, Tspyl4, Tubb2a-ps2,
Tubb3, Tusc3, Ubc, Ube2d3, Ubl3, Uchl1, Uqcr11, Uqcrc1, Uqcrc2, Uqcrfs1, Uqcrh, Uso1, Usp11, Usp22, Usp33, Vamp2, Vapa, Vbp1, Vcp, Vdac2, Vim, Vps35, Vsnl1, Vstm2a, Vti1b,
Vtn, Wasf1, Wdr1, Wdr82, Ywhaq, Ywhaz, Zic1

Down-regulated or lower (117):
- GM19558
- Atp5mc3 (ATP synthase membrane subunit c locus 3)
- Atp6v1a (ATPase, H+ transporting, lysosomal V1 subunit A)
- Cnih2 (cornichon family AMPA receptor auxiliary protein 2)
- Ppia (peptidylprolyl isomerase A)
- Pebp1 (phosphatidylethanolamine binding protein 1)
- LOC100504949
- Ppp2r1a (protein phosphatase 2, regulatory subunit A, alpha)
- Nsf (N-ethylmaleimide sensitive fusion protein)
- Gm8225 (predicted gene 8225)
- Nrgn (neurogranin)
- Camk2n1 (calcium/calmodulin-dependent protein kinase II inhibitor 1)
- Rpl9 (ribosomal protein L9)
- Gm10335 (predicted gene 10335)
- Rtn1 (reticulon 1)
- Ero1a (endoplasmic reticulum oxidoreductase 1 alpha)
- Nptn (neuroplastin)
- Fbxl16 (F-box and leucine-rich repeat protein 16)
- Rps2 (ribosomal protein S2)
- Rps29 (ribosomal protein S29)
- 9630010G10Rik (RIKEN cDNA 9630010G10 gene)
- Wipf3 (WAS/WASL interacting protein family, member 3)
- Eef1a1 (eukaryotic translation elongation factor 1 alpha 1)
- Itm2b (integral membrane protein 2B)
- Aldoc (aldolase C, fructose-bisphosphate)
- Prkcb (protein kinase C, beta)
- Tubb2a (tubulin, beta 2A class IIA)
- Uqcrb (ubiquinol-cytochrome c reductase binding protein)
- Morf4l1 (mortality factor 4 like 1)
- LOC100503721
- Eef1a2 (eukaryotic translation elongation factor 1 alpha 2)
- Nell2 (NEL-like 2)
- Sparcl1 (SPARC-like 1)
- Ywhah (tyrosine 3-monooxygenase/tryptophan 5-monooxygenase activation protein, eta polypeptide)
- Ncdn (neurochondrin)
- Nckap1 (NCK-associated protein 1)
- Actb (actin, beta)
- Snrpn (small nuclear ribonucleoprotein N)
- Ndufa13 (NADH:ubiquinone oxidoreductase subunit A13)
- Chchd2 (coiled-coil-helix-coiled-coil-helix domain containing 2)
- Rpl3 (ribosomal protein L3)
- Adcy1 (adenylate cyclase 1)
- Dtx3 (deltex 3, E3 ubiquitin ligase)
- Rps6-ps4 (ribosomal protein S6, pseudogene 4)
- Tmsb4x (thymosin, beta 4, X chromosome)
- Clu (clusterin)
- Slc25a3 (solute carrier family 25 (mitochondrial carrier, phosphate carrier), member 3)
- Enc1 (ectodermal-neural cortex 1)
- Egr1 (early growth response 1)
- Tcl1b3 (T cell leukemia/lymphoma 1B, 3)
- Camk2a (calcium/calmodulin-dependent protein kinase II alpha)
- Nsmf (NMDA receptor synaptonuclear signaling and neuronal migration factor)
- Uba52 (ubiquitin A-52 residue ribosomal protein fusion product 1)
- Mbp (myelin basic protein)
- Ctxn1 (cortexin 1)
- Tuba1b (tubulin, alpha 1B)
- Rps27a (ribosomal protein S27A)
- Fth1 (ferritin heavy polypeptide 1)
- Chgb (chromogranin B)
- Cst3 (cystatin C)
- Gm4076 (predicted gene 4076)
- Rpl10 (ribosomal protein L10)
- GM3601
- Actg1 (actin, gamma, cytoplasmic 1)
- Ptma (prothymosin alpha)
- Zbtb18 (zinc finger and BTB domain containing 18)
- Cpe (carboxypeptidase E)
- Tma7 (translational machinery associated 7)
- Tpt1 (tumor protein, translationally-controlled 1)
- Arpc2 (actin related protein 2/3 complex, subunit 2)
- Ywhab (tyrosine 3-monooxygenase/tryptophan 5-monooxygenase activation protein, beta polypeptide)
- Klf9 (Kruppel-like transcription factor 9)
- Basp1 (brain abundant, membrane attached signal protein 1)
- Aplp1 (amyloid beta precursor like protein 1)
- Morf4l1-ps1 (mortality factor 4 like 1, pseudogene 1)
- Gsk3a (glycogen synthase kinase 3 alpha)
- Gnas (GNAS complex locus)
- Atp1b1 (ATPase, Na+/K+ transporting, beta 1 polypeptide)
- Ywhae (tyrosine 3-monooxygenase/tryptophan 5-monooxygenase activation protein, epsilon polypeptide)
- Ndrg4 (N-myc downstream regulated gene 4)
- Rps14 (ribosomal protein S14)
- Slc12a5 (solute carrier family 12, member 5)
- Gm13430 (predicted gene 13430)
- Gpm6a (glycoprotein m6a)
- Rpl4 (ribosomal protein L4)
- Smim13 (small integral membrane protein 13)
- Eif4a2 (eukaryotic translation initiation factor 4A2)
- Snap25 (synaptosomal-associated protein 25)
- Calm2 (calmodulin 2)
- Ddn (dendrin)
- Atp6v0c (ATPase, H+ transporting, lysosomal V0 subunit C)
- Rpl23 (ribosomal protein L23)
- Rpl39-ps1 (ribosomal protein L39, pseudogene 1)
- Ttr (transthyretin)
- Slc1a2 (solute carrier family 1 (glial high affinity glutamate transporter), member 2)
- Gm6788 (predicted gene 6788)
- Jund (jun D proto-oncogene, AP-1 transcription factor subunit)
- Rps3a1 (ribosomal protein S3A1)
- Fam81a (family with sequence similarity 81, member A)
- Gm10293 (predicted pseudogene 10293)
- Snhg11 (small nucleolar RNA host gene 11)
- Ubb-ps (ubiquitin B, pseudogene)
- Nrn1 (neuritin 1)
- Meg3 (maternally expressed 3)
- Rps28 (ribosomal protein S28)
- Rpl13a (ribosomal protein L13A)
- AY036118 (cDNA sequence AY036118)
- Gapdh (glyceraldehyde-3-phosphate dehydrogenase)
- Cox6a1 (cytochrome c oxidase subunit 6A1)
- Pfn2 (profilin 2)
- Rpl31-ps12 (ribosomal protein L31, pseudogene 1 2)
- Ina (internexin neuronal intermediate filament protein, alpha)
- Rpl23a (ribosomal protein L23A)
- Atp6v1g2 (ATPase, H+ transporting, lysosomal V1 subunit G2)
- Prnp (prion protein)
- Rpl38 (ribosomal protein L38)
- Rpl26 (ribosomal protein L26)

Study: GSE48911
